Gene list: AC-35-JA42_0.01uM
Species: Homo sapiens
Database: Harmonizome dataset NIBR DRUG-seq U2OS MoA Box Gene Expression Profiles
Description: Dose=0.01uM, Terbutaline, beta2-Adrenoceptor Agonists targeting ADRB2 (Novartis, 5403)
Link: https://pubchem.ncbi.nlm.nih.gov/compound/5403
Set type: drug perturbation
Association: gene-drug perturbation associations by differential expression of gene following drug perturbation
Measurement: gene expression by RNA-seq

Increased expression (2):
MYL6, RPS8

Decreased expression (8):
ROMO1, MT1E, SNRPB, ERGIC3, RPL37A, MOGS, PEX14, NDUFA13
